Gene list: CRCGN008_HEPG2_24H:F04
Species: Homo sapiens
Database: Harmonizome dataset Carcinogenome Chemical Perturbation Carcinogenicity Signatures
Description: n-butyl chloride 5.1 um perturbation at 24 h in HEPG2 (Carcinogenome)
Set type: small molecule perturbation
Association: gene-small molecule perturbation associations by differential expression of gene following small molecule perturbation
Measurement: gene expression by L1000 assay

Increased expression (25):
- MYLK (myosin light chain kinase)
- RPL39L (ribosomal protein L39 like)
- ATP11B (ATPase phospholipid transporting 11B (putative))
- ARL4C (ARF like GTPase 4C)
- CCL2 (C-C motif chemokine ligand 2)
- PPARG (peroxisome proliferator activated receptor gamma)
- VGLL4 (vestigial like family member 4)
- H2BC12 (H2B clustered histone 12)
- TIAM1 (TIAM Rac1 associated GEF 1)
- MAP7 (microtubule associated protein 7)
- CTSL (cathepsin L)
- CDCA4 (cell division cycle associated 4)
- BPHL (biphenyl hydrolase like)
- GNA15 (G protein subunit alpha 15)
- CCNF (cyclin F)
- GPATCH8 (G-patch domain containing 8)
- ADAT1 (adenosine deaminase tRNA specific 1)
- STXBP2 (syntaxin binding protein 2)
- SCRN1 (secernin 1)
- ATP8B1 (ATPase phospholipid transporting 8B1)
- PIK3CA (phosphatidylinositol-4,5-bisphosphate 3-kinase catalytic subunit alpha)
- LOC122526780 (uncharacterized LOC122526780)
- ITM2A (integral membrane protein 2A)
- ADIRF (adipogenesis regulatory factor)
- RRS1 (regulator of ribosome synthesis 1)

Decreased expression (23):
TLCD3A, IARS2, TIMM9, GOLT1B, ITGAE, LDHD, FASTKD5, HLA-DMA, PKIG, PEG10, CHEK1, CASP3, ATP6V1D, RGS2, CHIC2, OXA1L, RNF167, GABPA, P2RX5, GPATCH2, LOX, ERO1A, SLC19A2
